Gene list: GALNT3
Species: Homo sapiens
Database: Harmonizome dataset LINCS L1000 CMAP CRISPR Knockout Consensus Signatures
Description: polypeptide N-acetylgalactosaminyltransferase 3. This gene encodes UDP-GalNAc transferase 3, a member of the GalNAc-transferases family. This family transfers an N-acetyl galactosamine to the hydroxyl group of a serine or threonine residue in the first step of O-linked oligosaccharide biosynthesis. Individual GalNAc-transferases have distinct activities and initiation of O-glycosylation is regulated by a repertoire of GalNAc-transferases. The protein encoded by this gene is highly homologous to other family members, however the enzymes have different substrate specificities. [provided by RefSeq, Jul 2008] (NCBI Entrez Gene Database, 2591)
Link: https://ncbi.nlm.nih.gov/gene/2591
Set type: gene perturbation
Association: gene-gene associations by differential expression of gene A following perturbation of gene B
Measurement: gene expression by L1000 assay

Increased expression (250):
PCNA ALDH1A3 MAFB LSM5 SPRR2B FGFBP1 ELP1 SFRP4 SPRR1B MS4A6A TIMP3 COMP SERPINF1 PLS3 F13A1 FXYD3 REG1A NOTCH2 SPRR1A COL5A2 GOLM1 TRIB2 FBN1 HTR2B CILP
COL11A1 ABCA1 CD163 PDGFC KCTD12 ISLR CEL ASPN MS4A4A COL10A1 C1QTNF3 COL5A1 PLAU CTSK CEACAM5 CRYBG3 IL1RN SLC31A2 C1S PMP22 SIGLEC1 PI3 TCN1 KLK10 S100A10
HOPX STK39 ZNF532 VSIG4 PHB1 PALLD KCTD5 GPATCH8 LAMA4 SERPING1 CRYBG1 FBLN1 ZMAT3 REG3A BICD2 BIK DAPK1 MXRA5 SCD CEACAM6 CLEC2B FZD7 CAB39 PRC1 ITGAM
LRRC15 SULF1 PLA2G2A MRPS30 XIC IL18 ATG3 CDH11 RIOX2 DNAJA3 ACSL1 ELOB SULT1C2 CALD1 PLBD1 GNG10 PLN AP1S2 NUPR1 SLC16A1 FCGR2A OLFML2B CCNF ANXA5 AGR2
PTGIS KIF20A CADM1 TGM1 ACACA LONP2 HERC1 FLNA SKIC8 FLRT2 LOXL2 HSPA4L TIGAR TIMM8B COLEC12 SRSF1 RAB38 ADCY7 SNRPD2 AXL TAGLN HEBP2 RHOD SLC39A14 RNASE1
ZNF589 MECOM OAS3 TYMS MSANTD2 MDFIC KRT16 RELB DDR2 POSTN MMP11 NCAPD3 NOTCH2NLA COL15A1 C1QA MFAP5 PKP1 KLF4 NELL1 GDE1 PPL CSRP3 FABP4 THBS4 MTUS1
UQCR11 UQCRQ MRPL16 SLC12A2 TMEM135 GBP2 DUT SPINK1 C1R PDGFD PHLDA2 DSG3 LRP1 FLNB ASXL2 IVL FCER1G DSE GATA6 TNFSF10 VDAC1 RBM5 TNFSF4 CXCL10 CEP55
CSTA TFF3 CD14 UNC13B KDM6A CKS2 POLR3K GTF2H2B CD55 CRCT1 BAG2 KRT6A XPO7 ACLY NFE2L3 CLTB IDH3A C1QB TYMP FBXW2 USP32P2 CCNA2 MMP9 THBS2 ANKFY1
MST1R DNASE1L1 SAMD9 EMP3 GPX2 SMC1A GTF3C1 PHLDA1 JAK2 NDUFB3 SF3B5 PRSS3 DENND4C DYNLL1 ADCY9 GAS1 SERPINB2 PYCARD NIBAN1 RPS6KA3 ANXA3 MTCL1 EFEMP1 IL32 YTHDC2
RPL10 TMEM258 RPIA SVEP1 SLC7A6 CSF2RB FN1 TMEM126B NOP16 AREG SEC16A SPRR3 COX7A1 CPD PAK1 MMP12 FAF2 SH3BP4 PLEK2 CTSC CAV2 ADARB1 IGF2BP3 RAB9A KLK12

Decreased expression (250):
LTF, DLK1, PUF60, FOLR1, KRT7, PROM1, MMP7, RGCC, AQP3, ZIC1, PCP4, SNAP25, GNAS, CLU, PRUNE2, HEY1, SCGB2A1, NTRK2, KRT19, CDKN1B, RPS4Y1, NEBL, MAP7, RTN1, PTN,
SERPINI1, FABP7, BBOX1, SELENBP1, SCGB1D2, KRT23, ADD3, GPM6B, PEG3, GRIA2, TFPI2, CTSZ, FAM107A, TAC1, NRIP3, LY75, NEFM, JCHAIN, SCGB1A1, FZD10, CYP4B1, TACSTD2, UGT2B28, ID3, GPM6A,
CLDN3, SERPINA3, PIP, BEX1, PENK, F3, CP, GUCY1A1, AZGP1, EMX2, STMN2, AGT, MAL, PLPP3, SCGB2A2, NEFH, VTCN1, LIMCH1, EFHD1, EIF5A, TFPI, BAMBI, ARNT2, FGG, FAM171A1,
GABRP, GGH, AQP1, KRAS, SLC1A1, APOBEC3B, PEG10, CRYM, DIPK1A, MSMB, KCNJ16, PITX3, NFASC, CCNB2, SPOCK2, IGFBP1, DCLK1, PADI2, ADCY2, BHLHE41, QPCT, INAVA, CSRP2, CDC42, DNALI1,
PPBP, COL4A3, PTGDS, SORBS2, C2CD5, CXCL6, GAL, POU2AF1, UCP2, TUBA4A, SLC26A3, EEF1D, TSC22D1, CYBA, RNF167, CNPY3, ID4, YPEL5, SRGN, PCCA, ID1, CRABP1, KRT5, FAIM, NPY1R,
SERPINB9, DNAJC12, SLC15A2, CX3CL1, CD59, TAGLN3, C1orf115, APOA1, LRP2, ANXA11, GFAP, TADA2A, SLC38A1, CRYAB, SEPTIN9, RCAN2, CFB, BAG3, AKIRIN1, SLC4A4, FOXG1, CPS1, LGI1, BTG1, SLPI,
PON3, SOSTDC1, BBOF1, GPX3, ITIH2, ALDH5A1, CDH1, EDN1, SMARCA1, MT1F, HAT1, SGCG, KRT15, NME5, CXCL8, TUBB2B, RCAN1, ITM2C, SEC62, SLC47A1, DNMT3B, BRD2, PCSK1, KLF2, NPDC1,
PBLD, PRKACB, SDC1, MAP2K6, RAP2A, CAMTA1, SV2A, ANK3, SLC14A1, ORC1, FABP1, PPIG, MZB1, ZNF331, SINHCAF, A2M, SCN1A, CHI3L2, SERPINA1, SEL1L3, SLC22A4, GATAD2A, CKAP4, CSPP1, AZIN1,
SNAP91, ALAS2, CSGALNACT1, CD1E, PAX5, DKK4, IKZF1, PPP1R2, FGB, DDIT4, OXTR, NRXN3, AHSG, TSPAN12, DNAI7, TGFBR3, PF4, LCK, SERPINA6, CACNA2D2, MT1M, ETFB, KRT81, EFNA1, PDZK1,
CD200, DAXX, POU4F1, L1CAM, CHKB, BASP1, RELN, NUCKS1, HCRT, MLF1, PTGS2, PLP1, BAX, AGTR1, INA, RGS4, PRTN3, ABCB1, EIF6, NRCAM, SOX10, GPR37, CIRBP, ANGPT1, CXCL5
